Genes Down-Regulated In Endothelial Cells Of HD Patients Vs Control PMID32681824
Mus musculus, Enrichr library HDSigDB Mouse 2021

Study: PMID:32681824
Set type: gene signatures collected for Huntington's disease research
Resource: https://www.hdinhd.org/

Genes (584):
Arpc3, Slc25a24, Ost4, Rpl30, Mt3, Esr2, Fras1, Atp1b1, Atp2b1, Tmem179b, Mfsd2a, Fbxl4, Mdh1, Txnrd1, Eif4h, Ryr2, Tsc22d1, Ammecr1, Emp1, Pbp2, Eef1a1, Lmbrd1, Fgf14, Rnf7, Eng,
Sned1, Nhlrc3, Micu3, Cebpd, Sub1, Btnl9, Skil, Maoa, Cst3, Snu13, Thy1, Rps24, Park7, Ifit1bl1, Brk1, Mrpl51, Arf5, Rps25, Eef1b2, Sh3bgrl3, Naaladl2, Bmp6, Rpl7, Ryr3, Arsg,
Nop10, Btg2, Ifi27l2b, Cd320, S100a10, Camk4, Papss1, Rack1, Iscu, Psma1, Trmt112, Jcad, Hmgn1, Mgst3, Rnase1, Smim19, Pde3b, Abcg2, Mrpl33, Ifitm1, Rps8, Pgp, Cd9, Rftn1, Ccdc107,
Nsf, Ankrd37, Ccm2, Ica1, Vps28, Prtg, Rcn2, Klhl28, Dusp6, Cggbp1, Slc39a10, Armc9, Ebpl, Prmt9, Hmgn2, Jun, Prdx1, Adgrf5, Pcsk1n, Nrxn3, Naca, Sod1, Coxfa4, Filip1l, Spcs2,
Son, Gpx4, Mx2, Rps3, Nod1, Arpp21, Pcbd1, Fth1, Eif1, Tmem59, Stk33, Tmem132d, Msrb3, Rps6, Rundc3b, Gtf2a2, Tle4, Selenok, Ptpn5, Rpl10a, Rpl5, Atf7ip2, Secisbp2, Rcsd1, Eif1ax,
Rps27a, Rps16, Cd74, Rpl36al, Mphosph10, Tdrp, Clec14a, Xaf1, Slc16a14, Rps2, Gapdhrt2, Rps9, Rpl23a, Stx12, Pdxk, Cox7a2l, Spc25, Ccser2, Zmat1, Eif3d, Tmem132c, Apoe, Wsb1, Ywhaz, Rpsa,
Plxna2, Dynlrb1, Dkk3, Smarca5, Tubb4b, Lpar6, Id1, Orai2, Thsd4, Snrk, Ppa1, Chchd2, Pdcd6ip, Prom1, Vdac2, Ubb, Gcc2, Rmnd5b, B2m, Serf2, Slc16a1, Cox5a, A2m, Rpl32, Id3,
Plppr4, Klhl5, Rpl10-ps3, Hlf, Ormdl1, Vcp, Cdc37, Cryab, Yme1l1, Galnt15, Nenf, Ooep, Vezt, Ifi44l, Uqcr10, Rplp0, Arl6ip5, Ctsc, Lsm3, Myl12b, Cav1, Ier2, Itga1, Psmd8, Arpp19,
Isca1, Col4a1, Rps12, Rnh1, Selenos, Esd, Hsp90b1, Trmt10c, Cox5b, Isg15, Ddit4, Psmb1, Mrfap1, Srsf5, Ptprb, Slc46a3, Taf1d, Ccpg1, Myrip, Rras, Nbdy, Degs2, Cenpx, Zfand1, Syn3,
Dynll1, Slc75a1, Ppdpf, Phkb, Fnta, Lrpap1, Cltb, Gdap1, Rps19, Plp1, Slc35f3, Rbm20, Trak2, Usp25, Shroom4, Ccdc3, Bri3, Bmpr2, Myl6, Hes1, Ddx18, Csrp2, Usp54, Il13ra1, Rps18,
Wasf2, Gpcpd1, Caly, Hyal2, Pibf1, S100a6, Uqcrh, Rps15, Mesd, Nox4, Mtrex, Tmem50a, Eid1, Ppp1r10, Adam15, Psma7, Erh, Ran, Sap18, Smap1, Spp1, Thsd7a, Tmsb10, Itfg1, Apoo,
Kcnip4, Rps14, Pttg1ip, Prmt1, Rplp1rt, Phactr1, Tma7, Ssr3, Mamdc2, Ankrd29, Pnn, Tbc1d12, Rps13, Jag2, Cox4i1, Dad1, Aplp2, Ndufb7, Rpl27, Chchd10, Vps29, Sfpq, Cxcl12, Slc2a1, Eci3,
Rps4x, Vkorc1l1, Guk1, Gpr85, Hpca, Gabarapl2, Rpl15, Maf1, Gfod1, Mmp28, Rps5, Ambra1, Sat2, Abhd17a, Emc7, Pkn1, Tuba1b, Adm, Gng5, Lama4, Smad6, Ncbp3, Bst2, Igfbp7, Gstp1,
Cyba, Cd46, Rtraf, Cit, Nrgn, Rpl3, Commd2, Cobll1, Map1lc3a, Phpt1, Selenow, Tac1, Hibadh, Ufm1, Lrrc7, Wwc2, Slc25a4, Dclk2, Pja2, Vwa8, Me3, S100a11, Pon2, Rhobtb1, Ndufb2,
Actg1, Ano3, Atp6v1f, Klf2, Eny2, Calm1, Dennd2c, Nrp2, Rpl14, Net1, Adk, Ndufa8, Rpl29, Spsb3, Galnt17, Cpne5, Acsl5, Ppm1g, Cox7c, Ifitm2, Ddost, Ddx5, Erp29, Skp1, Cmpk2,
Prss23, Gadd45b, Sh3bp4, Ndufaf8, Epc1, Ndufa12, Pole4, Rpl11, Ccdc66, Prmt2, Prpf4b, Egfl7, Rex1bd, Cox6c, Ppia, Hspa1a, Cyyr1, Tmem204, Rpl7l1, Eif1b, Fam107a, Snrpd3, Arpc5, Pdgfb, Ranbp17,
Rpl27a, Samd9l, Srsf7, Mrpl57, Rpl28, Sec61b, Tfrc, Clta, Ndufa1, Itga6, Bcl2l14, Heg1, Psmb9, Mbtps1, Uxs1, Vash1, Taf7, Tspan7, Lgals3, Ckmt2, Scg5, Rpl7a, Prex1, Ankar, Egr1,
Spcs3, Commd6, Itm2a, Tmsb4x, Rps23, Srp14, Cstb, Per3, Pigc, Spock2, Hint1, Ndfip1, Baiap2l1, Qtman, Papss2, Plscr1, Dera, Rpl35a, Prkcb, Ddx24, Arpc5l, Rpl24, Rnf19a, Pfdn5, Calr,
Hopx, Tmem168, Rrp1b, Btf3, Gria3, Ppib, Srsf11, Wdpcp, Rgcc, Laptm4a, Bicd1, Sri, Btg1, Cox7a2, Lamtor5, Esf1, Pard3b, Shprh, Stat1, Cnbp, Lmo2, Ago4, Rpl19, Slc6a6, Eml1,
Lmcd1, Zfyve27, Rpl13, Trim13, Ubc, Ilk, Itih5, Dgki, Ppp3cc, Rsad2, Ndufs5, Rps26, Herpud1, Plat, Sorbs2, Itm2b, Snap25, Parp14, Nrg3, Anapc11, Copb2, Lrp4, Cops8, Cd63, Eif5,
Ybx1, Mterf4, Gdi2, Plk2, Bcap29, Tpt1, Actb, Selenom, Rps7, Sdf2l1, Appl2, Pcp4, Pts, Als2, Far1, Timp1, Fam227b, Clic5, Rpl6, Slc3a2, Rpl36a, Surf4, Sat1, Spaar, Polr2l,
Tmcc1, Aif1l, Pomp, Cycs, Ssb, Krt10, Cmtm8, Hspa1b, Fau, Vim, Tmbim6, Srsf10, Uchl1, Ywhab, Upf3a, Ssr2, Scg2, Gopc, mt-Co1, Gstk1, Penk, Cp, Tuba1a, Xpo5, Sf1,
Tarbp1, Slc12a2, Dusp1, Ndufb10, Ppwd1, Mcc, Reep5, Rac1, Emcn, Palmd, Rpl8, Cdc42, Usp46, Nedd9, Hgsnat, Ckb, Lamtor4, Rpl18, Spcs1, Thumpd2, Slc25a3, Epsti1, Sparcl1, Eif4a2, Lamtor1,
Hectd1, Ndufb3, Rps15a, Vwa1, Ifit3, Rsrp1, Cd81, Uri1, Prelid1
